Organism: Homo sapiens
Source: Harmonizome dataset NIBR DRUG-seq U2OS MoA Box Gene Expression Profiles
Set type: drug perturbation
Association: gene-drug perturbation associations by differential expression of gene following drug perturbation
Measurement: gene expression by RNA-seq

Increased expression (1):
- ROMO1 (reactive oxygen species modulator 1)

Decreased expression (8):
- RPL11 (ribosomal protein L11)
- NFKBIA (NFKB inhibitor alpha)
- RXYLT1 (ribitol xylosyltransferase 1)
- RBPJ (recombination signal binding protein for immunoglobulin kappa J region)
- MYL6 (myosin light chain 6)
- MAGED1 (MAGE family member D1)
- LRRC37B (leucine rich repeat containing 37B)
- CDC20 (cell division cycle 20)

Gene list: PA-64-LE28_0.01uM
Dose=0.01uM, BN-82451, Lipid Peroxidation Inhibitors;Cyclooxygenase (COX) Inhibitors;Antioxidants;Sodium Channel Blockers targeting PTGS1, PTGS2, SCN1A, SCN2A, SCN3A (Novartis, 9905090)
Link: https://pubchem.ncbi.nlm.nih.gov/compound/9905090
